Organism: Homo sapiens
Source: Enrichr library LINCS L1000 Chem Pert
Set type: genes differentially expressed after treatment with a drug or compound
Resource: https://clue.io/

Up-regulated or higher (72):
- ACTN2 (actinin alpha 2)
- ACVR1 (activin A receptor type 1)
- ADRA1A (adrenoceptor alpha 1A)
- AIMP2 (aminoacyl tRNA synthetase complex interacting multifunctional protein 2)
- AKAP8L (A-kinase anchoring protein 8 like)
- ALDOB (aldolase, fructose-bisphosphate B)
- ANGPT2 (angiopoietin 2)
- ANKRD12 (ankyrin repeat domain 12)
- APOBEC3B (apolipoprotein B mRNA editing enzyme catalytic subunit 3B)
- ASB4 (ankyrin repeat and SOCS box containing 4)
- ATF4 (activating transcription factor 4)
- AZGP1P1 (AZGP1 pseudogene 1)
- B3GALT1 (beta-1,3-galactosyltransferase 1)
- BAX (BCL2 associated X, apoptosis regulator)
- BFSP2 (beaded filament structural protein 2)
- BNC2 (basonuclin zinc finger protein 2)
- BSPRY (B-box and SPRY domain containing)
- CAPZA2 (capping actin protein of muscle Z-line subunit alpha 2)
- CASKIN2 (CASK interacting protein 2)
- CCNA2 (cyclin A2)
- CCR3 (C-C motif chemokine receptor 3)
- CD68 (CD68 molecule)
- CD81 (CD81 molecule)
- CD86 (CD86 molecule)
- CDC42 (cell division cycle 42)
- CDHR1 (cadherin related family member 1)
- CEP97 (centrosomal protein 97)
- CGGBP1 (CGG triplet repeat binding protein 1)
- CLEC16A (C-type lectin domain containing 16A)
- CLN3 (CLN3 lysosomal/endosomal transmembrane protein, battenin)
- CYP1A2 (cytochrome P450 family 1 subfamily A member 2)
- DICER1 (dicer 1, ribonuclease III)
- DNAJC9 (DnaJ heat shock protein family (Hsp40) member C9)
- DYNC1LI1 (dynein cytoplasmic 1 light intermediate chain 1)
- EP300 (EP300 lysine acetyltransferase)
- ERAP1 (endoplasmic reticulum aminopeptidase 1)
- ERGIC3 (ERGIC and golgi 3)
- ERLIN1 (ER lipid raft associated 1)
- FN1 (fibronectin 1)
- GADD45A (growth arrest and DNA damage inducible alpha)
- GARRE1 (granule associated Rac and RHOG effector 1)
- GRM1 (glutamate metabotropic receptor 1)
- HEBP1 (heme binding protein 1)
- HLF (HLF transcription factor, PAR bZIP family member)
- HSP90B1 (heat shock protein 90 beta family member 1)
- INVS (inversin)
- ITFG1 (integrin alpha FG-GAP repeat containing 1)
- KLHL21 (kelch like family member 21)
- KYAT3 (kynurenine aminotransferase 3)
- LMBR1L (limb development membrane protein 1 like)
- MYO1F (myosin IF)
- NOTCH1 (notch receptor 1)
- NREP (neuronal regeneration related protein)
- NTRK2 (neurotrophic receptor tyrosine kinase 2)
- OSGIN1 (oxidative stress induced growth inhibitor 1)
- PHGDH (phosphoglycerate dehydrogenase)
- PLS1 (plastin 1)
- PMM2 (phosphomannomutase 2)
- POLD4 (DNA polymerase delta 4, accessory subunit)
- POLG2 (DNA polymerase gamma 2, accessory subunit)
- PTK2B (protein tyrosine kinase 2 beta)
- RBFOX1 (RNA binding fox-1 homolog 1)
- RITA1 (RBPJ interacting and tubulin associated 1)
- RNF34 (ring finger protein 34)
- RSU1 (Ras suppressor protein 1)
- SYK (spleen associated tyrosine kinase)
- TCERG1 (transcription elongation regulator 1)
- TFDP1 (transcription factor Dp-1)
- TMEM258 (transmembrane protein 258)
- TSR3 (TSR3 ribosome maturation factor)
- VAMP2 (vesicle associated membrane protein 2)
- ZNF586 (zinc finger protein 586)

Down-regulated or lower (39):
SMNDC1, NRAS, AURKA, EXOSC4, ZYX, ZSCAN12, PSMD10, BLMH, GOSR1, CDK16, ADRB3, B4GALT7, HFE, GFPT1, SIRT3, EBP, OGFRL1, EYA2, OGDH, LDLRAP1, ATP6V0C, ZSCAN16, PLEKHH3, ABCA6, NOS3,
CYP2E1, ALDH7A1, ZRSR2, CHRNG, JADE2, CXCR5, ZZEF1, AMACR, DBP, DOP1A, CCDC40, CYP4A11, AP3S2, IKBKE

Gene list: CPC006 HT29 6H-chaetocin-0.08
